rilmenidine-5107
Homo sapiens, Harmonizome dataset CMAP Signatures of Differentially Expressed Genes for Small Molecules

Set type: small molecule perturbation
Association: gene-small molecule associations by differential expression of gene following small molecule perturbation
Measurement: gene expression by microarray

Increased expression (98):
ONECUT2, CACNG4, EPB41L1, EFNB1, URB1, CYP1A1, SIRPA, PPP3R1, SLC4A3, RB1, LIPG, NDNF, HSPA12A, DHODH, UNC119, DUS2, TTLL5, STXBP6, EPS8L1, ATF7IP, JRK, SETDB1, CENPT, RABGAP1, TLN2,
TBC1D30, RGS10, TSKU, HSPG2, DNAJB12, IL17RB, TOB2, RCN3, ARMCX4, PVR, PTK2B, FABP4, ZFP36L1, ABCG1, ABCB6, PATJ, COQ7, TXNRD3, CHMP6, LRP2, RNGTT, ADCY9, RPS9, IFT70A, XPNPEP1,
MPPE1, PTPRF, ARID5A, HSPA6, ARHGAP22, CCDC28B, EGLN2, SLC25A44, ELK4, PELI2, CLDN15, BMP1, KCTD13, SYNPO2L, SFXN3, TUT4, ZFHX3, CNOT4, HRH2, RBFOX1, RUSC2, LRRC1, TBC1D8B, OR2B6, CAMKMT,
ADGRA3, IDUA, QPCTL, TBC1D9B, RPL35A, MFAP3L, ST8SIA3, KHSRP, LIG3, DCAF1, RPS6KA2, JHY, KCNAB2, HERC6, SPTB, DBNDD1, MINDY2, FAM53B, GUSBP3, SLC9A8, STOM, SORBS1, SARM1

Decreased expression (97):
APOLD1, ARSB, ASCC1, ASPSCR1, ATAT1, B3GALT4, B9D2, BEND5, BICRA, BTC, C1orf21, CABYR, CCDC198, CDIP1, CDK6, CDKL3, CDON, CHM, CLDN11, COX6A2, CST6, CTAGE9, CYBRD1, DEPTOR, DSPP,
EDIL3, EYA3, FAM186A, FBXO2, GDAP1, GEMIN8, GNA13, GNA14, GPRIN2, GPX2, GTF2I, GUCY1B2, H2AC14, HYMAI, IFI6, IFIT2, IFNA2, IFNAR1, INCENP, IQSEC2, IRAK4, KCNN1, KIAA1549L, KPNA5, LINC00339,
LRP3, MT1M, MUC3A, MUC3B, MXRA8, MYL9, NINJ1, NPM3, NT5M, NTF3, OSMR, PACS1, PAK3, PER3, PGCKA1, PLAAT4, PRSS22, QSER1, RAB17, RAB3IL1, RAC3, RSPH14, SAYSD1, SCEL, SENP7,
SLC17A2, SLC35F6, SLC3A1, SLC44A1, SLN, STAG3, SULT2B1, TAF15, TBXAS1, TFAP4, TIGD6, TMEM212, TRIM25, TTLL1, USP18, USP20, USP27X, UTRN, ZNF141, ZNF205, ZNF442, ZNF671
